# DHX40

Organism: Homo sapiens
Source: Harmonizome dataset CM4AI KOLF21J CRISPRi Gene Perturbation Atlas
Set type: gene perturbation
Association: gene-gene perturbation associations by differential expression of gene A following perturbation of gene B
Measurement: gene expression by RNA-seq

DEAH (Asp-Glu-Ala-His) box polypeptide 40. This gene encodes a member of the DExH/D box family of ATP-dependent RNA helicases that have an essential role in RNA metabolism. Alternate splicing results in multiple transcript variants. A pseudogene of this gene is found on chromosome 17.[provided by RefSeq, Oct 2009] (NCBI Entrez Gene Database, 79665)

Increased expression (232):
KCNV1 MT4 CFAP45 RAG2 SLC39A4 ELOVL3 OR2T8 MYOM3 SLC26A4 HPX IL1B PRCD SLC6A18 ALDOB ARSI OR2A5 PLA2G2C ORM2 PTGS2 SH2D1B MGAM2 CD209 MS4A6E COL20A1 RAB9A
SLCO1B3 GJA3 ZACN GPR75 CHRND FGF21 ARID3C NPIPB8 WNT8B GPR151 SLC25A45 LGALS2 OXT CRYGA NPIPA8 FABP12 EDDM3A CACNG1 FRMD1 OTUD6A RFPL3 C12orf71 TNFSF13 ADH1A OLIG3
OR2J2 GJB3 CXorf65 GALR3 RLBP1 GBP6 ST6GALNAC2 MYH8 ACER1 FAM90A11 FRG2C FMO3 TMPRSS6 SELP DERPC CFAP97D2 MDFIC2 SPAAR CIBAR2 GARIN6 ODAPH CATSPERZ TMEM275 ZNF729 SPATA22
CCR3 C1QL3 TLR6 SIM2 SLC22A25 EDAR TEX101 HDC RGS21 C9 UGT2B4 DYNAP PRG4 MOV10L1 TOX3 LRRC72 IL1RN CAPN8 LITAFD ABCA6 SIDT1 KLHL6 AQP7 CRYBB3 CTAGE9
GOLGA6A SLC6A17 TDRD10 SERINC4 EBLN1 POF1B CLEC7A PYHIN1 NGB TMEM101 CCDC154 CCDC152 ERICH3 OR56A4 APOC2 MAB21L2 OTOP2 CTSW CFI SLC38A3 CD28 GOLGA8N GOLGA8T EIF4E1B SPHKAP
SIGLEC15 TAT P2RX1 EPGN KLK5 CHRNA6 TBX1 TG ZC3H12D MEPCE SLC22A9 ANKRD30B LYZL4 NPR3 BOLA2 RHAG ITPKA AGBL4 SPDEF OR6J1 SLC51B SMCO3 NXF3 ANGPTL6 SYTL4
MMP12 NUTM2F PRSS54 GPAT2 ASCL1 LDB3 OCLN ANKRD63 PCDHA12 H2AJ G3BP1 DOK5 HSPA8 NOL7 DOK3 CDCA7L UBE2S SF3A2 TAF12 LYG1 CNTNAP4 C2orf78 UQCR11 COX8A ISOC2
NOC3L SRL EPHX3 ARL3 NUAK1 FAM13B NIFK CEP57 FUOM TNS1-AS1 IQCN RAB34 C6orf141 C12orf43 CCDC85A GRHPR ZC3H12C GFUS RNF152 MED24 ZNF92 SH3BP5 PRKCZ CLINT1 CFAP36
MUTYH FNDC4 CALHM6 F11R MISO1 PCLAF MACROH2A1 TSPAN7 ADPRHL1 SOX15 SNX33 SLC3A2 CD99L2 RHOBTB1 MUC4 TM7SF3 ANKH ABHD8 DDIT3 PCDHA6 SLC2A9 TMED6 MPST APAF1 AJAP1
TLR5 PSMA1 ASPN TTC7B KANK3 PPP6R3 SACK1A

Decreased expression (114):
- FBXO32 (F-box protein 32)
- PTPRB (protein tyrosine phosphatase receptor type B)
- NKX3-1 (NK3 homeobox 1)
- THEM6 (thioesterase superfamily member 6)
- SHANK3 (SH3 and multiple ankyrin repeat domains 3)
- DENND5B (DENN domain containing 5B)
- AMH (anti-Mullerian hormone)
- SLC25A33 (solute carrier family 25 member 33)
- STON2 (stonin 2)
- LILRB3 (leukocyte immunoglobulin like receptor B3)
- NPAP1 (nuclear pore associated protein 1)
- CXCL1 (C-X-C motif chemokine ligand 1)
- GNAT3 (G protein subunit alpha transducin 3)
- GCKR (glucokinase regulator)
- CHRM4 (cholinergic receptor muscarinic 4)
- FZD1 (frizzled class receptor 1)
- SCGB1A1 (secretoglobin family 1A member 1)
- LDHAL6A (lactate dehydrogenase A like 6A)
- NFE2 (nuclear factor, erythroid 2)
- DCAF4L1 (DDB1 and CUL4 associated factor 4 like 1)
- HCRTR2 (hypocretin receptor 2)
- ASB9 (ankyrin repeat and SOCS box containing 9)
- SLC26A9 (solute carrier family 26 member 9)
- LRRC63 (leucine rich repeat containing 63)
- LRRC61 (leucine rich repeat containing 61)
- ARRDC2 (arrestin domain containing 2)
- TPH1 (tryptophan hydroxylase 1)
- GPR78 (G protein-coupled receptor 78)
- FMO1 (flavin containing dimethylaniline monoxygenase 1)
- INSYN1 (inhibitory synaptic factor 1)
- CCDC38 (coiled-coil domain containing 38)
- ZBTB16 (zinc finger and BTB domain containing 16)
- IGIP (IgA inducing protein)
- MUC16 (mucin 16, cell surface associated)
- MEPE (matrix extracellular phosphoglycoprotein)
- AVPR1B (arginine vasopressin receptor 1B)
- LOC390937
- SLC22A14 (solute carrier family 22 member 14)
- TEX53 (testis expressed 53)
- ASIC1 (acid sensing ion channel subunit 1)
- BCAT2 (branched chain amino acid transaminase 2)
- WDR88 (WD repeat domain 88)
- DLGAP3 (DLG associated protein 3)
- PTPRA (protein tyrosine phosphatase receptor type A)
- CAMK4 (calcium/calmodulin dependent protein kinase IV)
- A4GALT (alpha 1,4-galactosyltransferase (P1PK blood group))
- CCDC184 (coiled-coil domain containing 184)
- CNGA4 (cyclic nucleotide gated channel subunit alpha 4)
- NDRG3 (NDRG family member 3)
- GGA2 (golgi associated, gamma adaptin ear containing, ARF binding protein 2)
- MARS2 (methionyl-tRNA synthetase 2, mitochondrial)
- ALG1L2 (ALG1 chitobiosyldiphosphodolichol beta-mannosyltransferase like 2)
- SHROOM2 (shroom family member 2)
- DHX40 (DEAH-box helicase 40)
- AKAP9 (A-kinase anchoring protein 9)
- BRD10 (bromodomain containing 10)
- TMEM229B (transmembrane protein 229B)
- MC1R (melanocortin 1 receptor)
- KLHL42 (kelch like family member 42)
- RLF (RLF zinc finger)
- GPSM2 (G protein signaling modulator 2)
- ANGPT1 (angiopoietin 1)
- KIF14 (kinesin family member 14)
- INVS (inversin)
- GRID2 (glutamate ionotropic receptor delta type subunit 2)
- PABIR1 (PP2A Aalpha (PPP2R1A) and B55A (PPP2R2A) interacting phosphatase regulator 1)
- GAL3ST4 (galactose-3-O-sulfotransferase 4)
- NHLH1 (nescient helix-loop-helix 1)
- LRRIQ3 (leucine rich repeats and IQ motif containing 3)
- MEOX2 (mesenchyme homeobox 2)
- ITGB1BP2 (integrin subunit beta 1 binding protein 2)
- FGFRL1 (fibroblast growth factor receptor like 1)
- TMEM106C (transmembrane protein 106C)
- ZNF43 (zinc finger protein 43)
- AQP3 (aquaporin 3 (Gill blood group))
- NLRC4 (NLR family CARD domain containing 4)
- TFPI (tissue factor pathway inhibitor)
- NR1I2 (nuclear receptor subfamily 1 group I member 2)
- NECAP1 (NECAP endocytosis associated 1)
- EMILIN1 (elastin microfibril interfacer 1)
- SLC31A2 (solute carrier family 31 member 2)
- KDM4C (lysine demethylase 4C)
- EFCAB11 (EF-hand calcium binding domain 11)
- RP9 (RP9 pre-mRNA splicing factor)
- ANK2 (ankyrin 2)
- BICC1 (BicC family RNA binding protein 1)
- MYO1H (myosin IH)
- ARHGAP11B (Rho GTPase activating protein 11B)
- CYB5R5 (cytochrome b5 reductase 5 (putative))
- JMJD7 (jumonji domain containing 7)
- NFYA (nuclear transcription factor Y subunit alpha)
- ICA1L (islet cell autoantigen 1 like)
- ZNF714 (zinc finger protein 714)
- MEF2D (myocyte enhancer factor 2D)
- PF4 (platelet factor 4)
- GRM3 (glutamate metabotropic receptor 3)
- BBS12 (Bardet-Biedl syndrome 12)
- DROSHA (drosha ribonuclease III)
- CDK5R1 (cyclin dependent kinase 5 regulatory subunit 1)
- GREB1 (growth regulating estrogen receptor binding 1)
- CHST11 (carbohydrate sulfotransferase 11)
- BAZ1A (bromodomain adjacent to zinc finger domain 1A)
- TMEM278 (transmembrane protein 278)
- ANKFN1 (ankyrin repeat and fibronectin type III domain containing 1)
- SDR42E2 (short chain dehydrogenase/reductase family 42E, member 2)
- PRELID3A (PRELI domain containing 3A)
- NRXN2 (neurexin 2)
- AKIP1 (A-kinase interacting protein 1)
- PGGT1B (protein geranylgeranyltransferase type I subunit beta)
- ZNF224 (zinc finger protein 224)
- ZFAND6 (zinc finger AN1-type containing 6)
- CPNE8 (copine 8)
- MAX (MYC associated transcriptional regulator X)
- GDF5 (growth differentiation factor 5)
